RTL8A
Homo sapiens, CM4AI KOLF21J CRISPRi Gene Perturbation Atlas, Harmonizome

Up-regulated genes (228):
ABCA10, ABCE1, ADAMTSL5, AGAP2, AKNAD1, AKR1B10, ALKBH7, ALLC, ANGPTL5, AOC1, APOBEC3F, APOC2, ARCN1, ARHGDIB, ASAH2B, ASB12, B4GALNT2, BIK, BNIP5, BTBD16, BTNL2, C1QTNF3, C1QTNF9B, CA10, CABP7,
CATSPER2, CCDC166, CCDC85B, CCL27, CCNB3, CD300LG, CFAP144, CFAP299, CFAP74, CHCT1, CHRD, CHRNG, CHSY3, CIITA, CLEC3A, CNGB1, CNTF, CPNE2, CPSF4L, CPZ, CRH, CRYBB2, CSF1R, CSMD3, CXCR2,
CYBB, CYLC1, CYP2W1, CYP4A11, DDN, DEFB1, DOK4, ELSPBP1, ERN1, EXTL1, EZHIP, FFAR4, FGF16, FILIP1, FOXO3B, FOXP3, FOXS1, FYB1, GALC, GALNT5, GFRA1, GJA3, GJB1, GOLGA6C, GP1BA,
GPX5, GRAPL, GSTA2, GSTT2, GUCY1A1, H2AP, H2BC9, H4C1, HADHA, HSF4, HTR3C, IL22RA2, IL27, IL5RA, IL6, IMPG1, IRX1, ISL2, KCNIP3, KCNS1, KCNU1, KLHDC1, KLHL6, KLK15, KLRF1,
KRT27, LCTL, LOC124900192, LOC124903233, LONRF3, LY6S, LYVE1, MAGED4, MAJIN, MCRS1, MEPE, MISP, MMP9, MMRN1, MORC1, MR1, MT3, MYBPC3, NBPF26, NOC2L, NPIPB15, NR1H4, OAS1, OIT3, OMA1,
OPHN1, OR10A2, OR13A1, OR1B1, OR2AG1, OR3A1, OR52P1, P2RX3, P2RY8, PCDHB1, PDE6C, PGBDF, PIK3R6, PLA2G2D, PLCZ1, PLEKHG7, PLGLB2, PNMA5, PNMA6A, PPARG, PRDM12, PRELP, PRH1-TAS2R14, PRH2, PRSS37,
PRSS56, PTAR1, PTGS2, QTRT1, RBP4, RCCD1, REG4, RFPL3, RIT1, RNF144B, RPA4, RPL13, RPL23A, RPL9, RWDD2B, RXYLT1, SAMD9, SCN10A, SDR9C7, SEMA4G, SFRP4, SHCBP1L, SIAH1, SIM2, SKOR2,
SLC34A1, SLC6A20, SLC7A9, SOBP, SPAM1, SPINK14, SSTR4, STAB1, STAM, STARD13, STATH, STING1, STK35, STPG3, SUGT1, SYNE3, TAB1, TARM1, TBC1D3B, TBX5, TFAP2B, TH, TLR1, TLX2, TMC5,
TMEM276, TMEM59, TMOD4, TMPRSS3, TPSB2, TPX2, TRPM8, TRPV6, TSPAN19, TSSK6, TUBA3E, TXNRD3, UBE2L5, UGT2A1, UNC13C, VMP1, VPS29, WDR33, WDSUB1, WNT7A, ZBP1, ZBTB8B, ZC3H12D, ZIC5, ZKSCAN5,
ZNF563, ZNF638, ZNF726
